Organism: Homo sapiens
Source: Enrichr library RummaGEO DrugPerturbations 2025
Set type: genes differentially expressed after treatment with a drug or compound
Resource: https://rummageo.com/

Up-regulated or higher (1226):
UGT3A1, ZNF419, GALNT10, DRC9, DGLUCY, FMNL3, LRRC9, RPL31, TMEM132A, RNF167, DLGAP4, PTPN4, NDRG1, SULT4A1, SCN3A, VPS45, KCND2, KCTD8, MORN1, GPRASP2, OXSR1, ZNF784, GSTM1, APPBP2, EPB41L3,
PLEKHA3, CACNA1B, TMCC2, CLIP3, ZKSCAN1, TBC1D9B, SNRNP200, NICN1, VMA12, FAM221A, CELF5, SUSD2, ZNF697, NREP, APCDD1, CUL9, RPS13, GLDC, KRABD2, IFT140, VPS16, MMD, WNT2B, HGFAC, SLC2A13,
INPP5K, SLC1A1, FAM78B, PLEKHM1, CIRSR, FOXJ3, OXR1, CHMP5, DRG2, RASGRF2, ZNF835, PPFIA3, GATM, MXRA5, SAMD12, MTMR4, BLACAT1, NPPA, PTCHD4, BTBD17, CCNG2, C2CD4C, NTRK1, PCMTD2, COBL,
FNDC4, RAB11FIP4, SNX18, ARHGAP39, MAP2K6, CACHD1, NBR1, LGALS12, LRRC55, CALCOCO1, CSNK1D, HECW2, MCC, B4GALNT4, CCDC40, CIAO1, RANBP2, SYNRG, FAM161B, SAT2, IFNL4, RELA, ACBD7, STX1A, DLGAP2,
SKIDA1, RUSC2, PIK3C2B, ALK, NTN3, TUNAR, MTARC1, TFR2, ZNF589, POU2F2, SULT1C4, GABARAP, TRIM71, AMN1, ZNF397, SUPT4H1, CA5A, TACSTD2, RTL9, EVI5L, ZNF600, KCNQ2, MAGI2, CDYL2, CCND1,
CCDC181, RSBN1, ZNF304, JPH1, TMEM215, PPP2R5B, ELP2, XAGE1A, MLLT11, USP33, PROB1, RHOT1, GSTM3, NEXMIF, ATAD1, FAM169A, ANKS1A, MRPL30, DCHS1, CD83, LRRC37A2, PTGIS, ZNF324, ATP2A3, ARHGEF2,
HOMER3, GTF2IRD2B, RALGPS2, COLEC12, SLC29A4, EPB41L2, MEIOC, ENDOV, GBA2, CBX4, FBXO25, NLK, SELENOM, GPATCH2L, SPNS2, ZNF334, LRRN1, DIAPH2, VAMP2, TUBA1A, GON4L, EFHD1, ZNF514, BICD1, SGSM2,
OCIAD2, ENGASE, CLVS2, TESK1, BOD1L1, SPTBN2, SFTPD, COL4A2, C2orf81, PICK1, MAP3K15, SHISA6, SYCP2, GYG2, LY6H, KIAA0753, RESF1, FLVCR1, ARNT2, LEMD1, TSPYL4, CAMTA2, HEATR6, ZNF251, ARHGEF7,
SMARCD3, RPL37, USP22, SPAST, KIF3A, BCL2L1, GOLGA2, ARHGEF4, ANTXR1, TSPYL6, SIX2, RNF38, ZC3H8, DCTN1, LANCL2, ZNF595, RTN4R, ING4, ZNF18, VSNL1, SS18L1, PRKAR1A, DNAJB5, ARHGEF25, BUB1B-PAK6,
RND2, C22orf23, DCP1A, NSF, KDM4A, TP53BP1, TET3, NME7, CREBL2, C1QTNF4, NISCH, HTRA1, LGI3, SMOC2, UXS1, CRELD1, POLR1E, ATP6V0A1, LOXL2, PLEKHG4, FAM229B, SRC, F2R, DACT2, RAB3GAP2,
ENOX2, SLCO5A1, GRM5, SLC25A42, RECQL5, TUT4, TMTC4, PLCG1, KCNJ9, FAM117A, CSRNP2, FBLL1, C1orf198, NLGN4Y, LIPE, NAP1L5, SLC33A2, NUDT3, RABL2B, PRPH2, GDAP1L1, JUN, SMIM18, ETAA1, OSBPL9,
JARID2, MYO5B, APBB3, PPFIA2, ARMCX2, RIC8A, DGKQ, CYFIP2, IL17RB, GPR161, ZFP14, BAIAP2, HOMER1, TRIM26, C1orf115, RASAL2, KCNB2, ZNF415, NPY5R, TRMT10B, VPS53, HTR7, SHISA7, RAB39B, USP46,
FAM110B, ZNF71, TNFRSF11A, AFMID, KANSL3, MTURN, FXR2, PGR, RIMKLA, WWC3, AGAP2, ZNF594, KIAA0232, MAGED4, WDR86, WDTC1, VASH2, CDO1, USP11, NECAB2, HES4, PNMA8A, ARHGAP32, MPP3, NLGN2,
WDR7, ZDHHC15, WDR37, NXF1, ADAMTS10, ATP6V1G2, NHLH2, CD59, VHLL, WDR48, RAI2, PRRC2B, CCDC138, HIPK2, AGO1, CLTCL1, JAKMIP3, NAPB, NKAIN1, TNS3, C14orf132, SETDB1, TAF11L2, SUPT6H, PDK2,
ZKSCAN2, BSDC1, SOX5, SSBP3, CZIB, ATN1, CDK5RAP3, STMN1, SEZ6L, DHX40, SMAP1, SLC17A7, GOLGA7B, TMEM170B, TBL1Y, AMOTL2, SLC37A3, ST8SIA1, NPNT, AIG1, LDHA, MEF2D, GRK4, ANKH, FOXD4L4,
DGKE, CLASP1, RNASE12, ZBBX, ELMOD1, KCNK2, CHL1, BNC1, LRRC8B, BORCS5, SMUG1, ICAM5, GATD1, SMTNL1, SYBU, CSPG5, LDLRAD3, B3GALT1, ZNF785, LMO7, ZNF558, PTPRD, KDM5B, AMN, PAGE1,
B3GALT2, ZNF610, REC8, LRRC75A, DAGLB, FAM174B, RAB3GAP1, ISL2, PHF21A, CARD8, PLAAT1, GPR26, RABL2A, VMA22, TOLLIP, PIK3R3, TSPAN5, EMID1, TTC3, RAB40B, LAMC3, CHMP1B, QRICH2, TCAF1, PHACTR2,
MBD1, PLSCR3, RRAGC, EDA2R, ETNK2, ASGR1, ARPP21, GPC2, CYP24A1, RTN1, TMEM196, PLPPR1, FRMPD3, MORN4, SLC25A23, ARRB2, RPH3AL, GPR12, VHL, MRGPRE, SMIM10L1, CRMP1, DYNLL2, GPC6, IQSEC1,
APPL2, CCDC171, NCKAP5L, PELI2, RNF141, PIK3C3, NDUFAF6, PARD6G, PLCL2, NKD1, TRIM44, CYP7B1, TRPC4AP, HPDL, KCNK1, INKA2, ZNF521, FAXC, ATXN7L3B, SUPT3H, SYT3, GPR179, KANSL1, MED12, PPP1R21,
RIMS3, CDK14, PGM2L1, MEIS1, MTFR1L, PUM1, TP53INP1, HOOK2, POTEI, CNBD1, MAP3K9, MYOG, ACADM, KCNIP3, GLI3, GUCY1A2, AUTS2, ST3GAL5, SPAG9, CTNND2, C2orf15, EIF1AY, ZNF554, NACAD, SLC35F1,
DDX3Y, CDIP1, KLC4, NEO1, FRS3, LAMTOR3, MROH8, SERPING1, RTP5, VPS37D, ZFTRAF1, SLC22A17, CLASP2, IRAK4, MAFK, ABHD14A, RIC3, SPRY3, TMUB2, AMIGO2, GLS2, DLK2, GABRB2, CRACR2A, ULK2,
ZKSCAN8, ZIM2, MMD2, TP53INP2, SMOC1, CD8A, SLC19A3, GAL3ST3, SLC9A7, GFOD2, MAMLD1, CDK18, TMSB4X, ACTR8, KDR, SMC1B, ODF2L, LLGL1, CXADR, HDAC6, ZNF7, CACNG7, DHX32, GRID2, PAFAH1B1,
ERC2, IRGQ, RNF103-CHMP3, LIMK2, ZNF853, EIF4E3, GRIPAP1, AXIN2, WNK2, ITPRID2, DYNC1I2, SPTBN4, FRG2, BTF3L4, TRIM17, MVB12B, PLAGL1, FBXO41, RASGRP2, SMIM14, ERN1, SMG6, ZNF345, JAKMIP2, SLC9A9,
GDNF, RTN4, KCNS2, KIF1A, ERI3, SIRT3, PRDM8, ASMTL, PCGF3, RAB26, ID4, ACTL6B, MTCL3, LPL, PARP6, SERINC2, SBK1, POLI, RAB32, CHRDL1, NRXN1, SEPTIN3, TSPAN4, PACS2, ZNF311,
PEX19, MYL6B, SAMD14, TMPRSS4, NPEPPS, ZNF510, SYNGAP1, NBAS, QSOX1, RNF122, RNF41, DCAKD, TMEM8B, ANKFY1, AMBRA1, PRDM11, RCOR2, RETREG3, TMEM63C, SLC16A14, MAP3K21, PNMA3, RNF157, RPS4Y1, ZIC4,
DNAAF11, ZNF547, CHRNA4, SATB1, NKX2-4, PCNX2, SH3GLB1, SH2D2A, KCNH7, SV2B, ZNF365, ZSWIM8, SLC28A1, CYP2J2, ZDHHC11, ORC4, SYCE2, KLKB1, UTS2R, KCNQ3, PPFIA4, NKAIN2, NETO1, SEMA4F, HTR1B,
RAI14, RASA4, CCDC18, MKRN1, PPM1K, DDX25, AVPR1A, ZBTB46, ZSWIM6, LRIG1, FBLN2, UNC5D, BMAL1, ZDHHC17, DAAM1, ZNF189, STAG3, FBXO11, COX6B2, PSTPIP1, SH3GL2, PAAF1, PNMA6A, YEATS4, SERINC1,
INPP4A, YIPF1, NLGN1, GALNT9, PSEN1, NHS, PROK2, GNMT, VWA5B2, CTC1, ZNF512, EBF2, CSDC2, LRP12, RPL29, NLGN3, MTF2, SMAD9, ZNF641, CLCN2, FAM241B, RGCC, FAM53C, NR0B1, ZNF638,
RNF138, ZNF286A, TMSB15B, MEX3A, BBS12, TESK2, PHACTR1, NF1, FMNL2, CYP4V2, RAB40A, FGF12, C2orf68, CAMK2G, PIGN, PHC2, GVQW3, MRAS, RAB9B, ANKRD24, ZNF428, RAMP2, CNKSR3, EML2, GABBR1,
KCNC2, VWCE, LRRC42, OPN3, CPEB1, NCAN, CPSF1, KCNN1, PTPN18, RNF11, RGS7, TRIM67, EGFLAM, LMTK1, ZYG11A, SCRN3, IGSF9, LRTM2, RAPSN, PTBP2, MXD1, H3-3B, SOX11, TMEM59, PKMYT1,
PITPNC1, RPRM, EYS, MIA3, AGXT2, GNG4, ERCC3, CBX8, PTPRF, DCP1B, FLRT1, INSRR, CEP112, DENND5B, CPE, TMSB10, DIP2C, EFNA5, TBX1, LMTK3, RASSF10, MACO1, HCN4, ARLN, SCRT1,
BMAL2, PRKAR1B, SLC27A2, PHF12, EPC2, DNAH17, CD200, PDE5A, RTN4RL1, KLF14, RAPGEFL1, BBS2, TPGS1, KIFC2, SH3BGRL2, RPL5, ZER1, FAM184A, ASXL3, RYR2, GSC2, SLC22A15, PPP1R14A, SH3RF3, RAB34,
ZNF320, DPYSL4, FRAT1, ZNF250, NINL, SNX30, MBTD1, MAP7D2, RTN3, PBRM1, TSG101, NEDD4L, CYP26B1, KIT, LSAMP, TAFA3, GABRE, EPHB6, QTGAL, ALPL, GKN1, ZBTB18, KCNH1, CACNB4, TRIM62,
PDE4B, ATP8A1, DUOXA1, BCAS3, C18orf32, ZCCHC18, CTIF, DNAH9, IGFBPL1, GLRB, ZBTB5, VAT1L, CERS6, LYPD6, ADAMTS20, RPL9, PTPRA, ADCY6, EPS8, FAM131B, WDFY2, TGFBR1, CFAP263, EFS, EEIG2,
STRADA, ACBD4, MAPRE2, DAGLA, SERPINF1, GAREM1, FRMD4A, WBP1, RBFA, BRME1, SLC1A2, MAPK8IP3, ZNF160, INSYN2A, GPR25, GPR162, DRC11, GRM1, ACVR2A, AHDC1, C17orf100, ELAPOR2, DEAF1, SNX32, RASSF7,
UGT8, ZNF703, ACTR1B, CD24, LHX8, CEP131, CPT1C, R3HDM2, GABRA2, FRRS1L, EXOC6B, ZNF532, ZMYM4, ELAVL2, GPM6A, MYO18A, DUSP28, AK4, TCP11L1, ZZZ3, GABRA3, PITPNA, LRRC4B, IFT25, RGPD1,
ZNF248, SLC30A3, PKIB, TESC, C17orf75, ZDHHC23, ANKS1B, BRIP1, PLPP6, SORBS1, PAX1, WDR45B, WDR47, TPGS2, RAB3IP, SLC8A2, SCEL, SLAIN1, KDM5D, GRB10, SLC22A14, ZNF783, PDZD4, RNF130, DNM1,
NEURL4, FNBP1L, RAB6B, DCAF12L2, MADD, SIAH3, CTTNBP2NL, PPP1R1B, ITGA4, EEF1G, MYO10, EYA2, TAF12, SORCS3, ATG2A, STAT3, SLC16A2, ADD2, ATG13, CPT2, PRRT3, THSD7B, ZBTB22, DEMA1, GDI1,
HS3ST4, FYCO1, TSPAN11, UBE2O, ZNF747, SLC1A7, RBM6, CALN1, ZFTA, PLCXD2, ST3GAL3, NLGN4X, B4GALNT3, BEND5, NHLH1, ZNF644, SMPD3, DYM, GFY, CLCN4, STRIP1, SLC25A24, SLC38A1, ATP9A, KIAA0319L,
PDE10A, MAP4K4, STX1B, KLHL24, KIF5A, NCR3LG1, GLT1D1, ZNF385D, FBXL2, GATA3, SH3KBP1, PTPN3, MFAP3L, FSD1L, CDK5R1, TRMT9B, EPM2AIP1, ARL15, TBCD, SLC45A4, BLCAP, TNFAIP1, ELOVL2, PLA2G12A, UBE2L6,
ZNF34, SLC1A4, DTNA, ADCY1, CACNA1H, IGF2BP2, TMEM59L, KIF13A, ZNF774, ZNF16, PSEN2, RNASEH2B, AMPH, CACNB1, TMEM171, CACNB3, PABPC5, RHBDL3, ADGRL3, ZBED11, TTBK1, SLC26A1, OSBPL10, CHD6, ZNF84,
ZYG11B, C3orf80, TSPAN7, KCNA4, C1orf50, FBXO10, COL5A1, SHANK2, SH3GL3, SMURF2, DENND5A, FZD4, PHOX2B, STX12, PPP2R3A, NCBP3, STXBP5L, BRSK1, SEMA6D, SDCCAG8, PIANP, CAVIN4, PDE8B, PEG3, TNFRSF10B,
CCDC85A, NIPAL2, AQP12B, MPP2, LRRK1, LHX2, SNX15, ARHGAP44, LTBP4, GCNT2, PLEKHA8, TBCK, AK9, LRIF1, KATNAL2, CEP170, CABP7, CDKN2D, UTY, MVP, PPM1E, BRSK2, KDM3A, PLPP3, MAPK4,
EFNB3, PITPNM1, CAMKV, KCTD2, PHLPP1, EZH1, EIF3F, SOCS4, OLFM2, C1orf52, CELSR2, CPXM1, SEPSECS, PRL, DGAT2, DOCK9, DRP2, QRFPR, RALGAPA2, COA5, ACVR2B, KLHL35, PAPOLG, ERICH2, SLC35F3,
SEPTIN5, CBX2, MAPK10, YES1, ZIC3, RNF112, TVP23B, ST6GAL2, PRPF40B, TLCD3B, PHC1, ARHGAP20, SRPX, ANKRD13C, ZNF287, MAPK8, FAM117B, TSPAN17, TMEM164, ZFY, ZSWIM5, TMEM179, CD101, PHF24, FGD4,
SFRP5, CECR2, PXDNL, STAT2, ADCK5, ZNF696, KAT7, TFCP2, ZBED3, COL25A1, RASA4B, INCA1, ZNF599, PTPN21, GFPT1, SETBP1, SMARCC2, STX8, BTN1A1, MCRIP1, SRR, NTN4, LYSMD4, HOXD3, SLITRK1,
NXN, FAM162B, KIAA1549L, USP9Y, DOK5, NAP1L3, VSTM2A, TRPS1, AFF2, PRSS33, DDX1, CRTAC1, ZNF836, ACOX3, ZFP90, SYTL4, AQP12A, CELF4, MIB1, TAGLN3, RPL27A, KLHL7, ZNF362, BHLHE22, ZIC1,
MARCKSL1, VANGL2, ARK2C, CYP27B1, DLGAP3, TSPAN31, ELAPOR1, TCEANC2, HSD11B1L, ERCC2, COPG2, EBF4, PRKAA2, AP3B2, ALX1, CCNT2, FRMPD1, FMN2, ZSWIM4, UBE2E2, RBM8A, AGPAT4, PALM2AKAP2, SGCD, CYYR1,
JAG2, FIG4, IP6K3, MRPS14, GCC2, TBC1D16, EVC, ARG2, SAP130, TRIM54, BET1L, HMCN1, SLC25A37, RBFOX1, ZNF517, LNX1, LRRC8D, CCDC88B, POTEM, ZBTB8B, KIF5C, GALNT15, RBM24, ADGRG6, DPH1,
LDOC1

Down-regulated or lower (797):
MRPL48, MAP7D3, USP12, HCN1, TMEM87A, MTMR2, ARCN1, RBPMS2, SCFD2, NR2C2AP, SNTB2, SMAD3, PDPR, P2RY6, TM4SF4, PRORP, RFWD3, SETD1B, EXTL3, ST3GAL4, GNPNAT1, ANLN, GBA1, CRISPLD1, SEC23A,
ADAM9, HIF1A, MRAP2, IGSF9B, GET3, IVD, RAB10, NSMCE3, ELOA, PABPC4L, TUBGCP3, ZNF723, FAM111B, FKBP10, ACE, ARHGAP11A, PSMD6, SUCLA2, SLC39A9, CD164, KLK1, IMPDH1, GATA2, KRT19, SRPRA,
CHEK1, FAM107B, ZNF728, MEMO1, NDUFAB1, SC5D, EI24, ATP5F1C, ARHGEF16, MRPS24, AKAP4, OAS3, DNAH2, ACSM4, ST20-MTHFS, S100A6, IL27RA, EIF5A2, RAB1B, YJU2, DDOST, GXYLT1, ELOVL1, EMC8, MICOS10,
PHF6, MSL3B, CD44, SCAMP2, RORA, PSMC2, NSG2, NAAA, STK10, PPARGC1B, BMPR1B, NOC2L, ADPGK, TAF9B, ETFA, ASXL2, THSD7A, SOST, ATMIN, RPP25, TRAPPC10, RNASEL, SNX6, MCRIP2, PROSER1,
THY1, LOC102723407, GLO1, MPHOSPH6, SNRPC, TRPM7, METTL3, SYPL1, ITPK1, DDX56, PSMC6, NDUFB4, SMIM7, GADD45B, TMED3, CTNNAL1, FAM174C, CHCHD3, ADAT1, ATF4, PTPRA, SPAG6, GCSH, MRPS34, GPN1,
NNT, ITPR1, RINT1, PHKB, EIF2AK4, SNRPA1, SVIL, UQCRC2, IGFBP3, GSPT2, NOX3, HS6ST3, MEIS2, CPNE8, BCS1L, ARPC2, MRPL4, ZXDA, PHYHIPL, GAN, ZC3HAV1L, CLIC4, GUCY1A1, TPST2, CARNMT1,
CDKN2A, SYAP1, USP21, TTC27, KBTBD7, PRRT4, NDUFAF1, ZDHHC6, TPM4, C1RL, ERGIC2, MYDGF, ACAD9, MBNL3, ENPP4, PCM1, SNX17, PLIN4, ZNF511, GOLGA8B, ABT1, RHOB, SLC20A2, FARSB, IDH3A,
MTUS1, HPCAL1, LCN1, ROCK2, ATAD3B, TDRD1, TMED10, UFD1, MCM3AP, NQO1, DCUN1D5, PCOLCE, MAGT1, AVEN, CCNH, EMC7, LRRC57, MIX23, SNAP23, BZW1, SOS1, FES, MTRF1L, RRM2, MAGI3,
TMOD3, ABHD12, ERO1A, FAM120A, CD320, LIN28B, ITM2B, SDF4, OGFOD1, RPUSD4, NAB1, TRMT2A, EPHA5, GRAMD4, RNF144A, REXO2, QDPR, BIRC2, SPINK5, KNTC1, UNC5C, PM20D2, ANAPC15, TMEM208, STRA6,
NPY2R, CAPN15, EOGT, MTO1, FOCAD, SPIN3, LPCAT2, ASPH, SLF2, ADAMTS3, RBM19, DSTN, CSRP1, BRIX1, BAHD1, TLX1, DPP9, CCDC134, ABCB7, DEPTOR, UBE2J2, UBA5, CACNA2D3, ATXN1L, NAP1L2,
GSTT2B, ABLIM1, LAPTM4A, NLRX1, CDC14A, DGKK, RNF26, DNAJA3, ZNF135, ZBTB38, NUP155, ZDHHC20, AMMECR1, ITGB1BP1, HOXC8, TMEM123, FOSL2, ALG1, IFT70A, TBC1D4, UBIAD1, ECE1, MAK16, ZDHHC7, TMEM185B,
COMMD8, S100A10, WDR43, LMO2, SSBP2, TRIB2, MC1R, DNAJC11, SHCBP1, RIMOC1, MED6, POGLUT3, PLCD4, RIMS2, PSMD8, POFUT1, PI4K2B, HAUS2, SPRY4, TAPBP, MAGEB16, NT5C1A, KCNA3, COX18, PSMB1,
RSRC1, PPP6R3, KNL1, P4HA1, PXYLP1, PSMA2, THEM4, SDHD, PCDH7, RANBP1, CREB3L2, RAB14, FANCA, WDR35, GATA4, PREB, MMP2, MT1X, SH2B3, TIMM44, NOL10, GINS1, NFKBIB, AGK, INO80,
BLTP3A, PPWD1, MLST8, SYNJ2, NADK, HDAC4, TRMT61A, SLC48A1, PPP2R1B, MRPL18, HMBS, TRIM21, SLC5A6, SEC14L3, MT2A, RELL1, ICMT, NCBP1, SRP14, IL13RA2, TRIM14, MRPS35, RNASEH1, GINS2, SEPTIN14,
MSX1, GBGT1, MAP10, RPH3A, CENPH, ADGRG5, FGFR1, ZNF792, PLOD3, MORF4L1, PCDH1, TMOD1, WWC2, PSMG1, ZC3H18, SNX7, DONSON, HOXC13, TMEM214, SEPTIN2, OTULINL, CPSF3, PSMD7, SKIC8, SHROOM4,
NDUFA6, SLC25A13, FERMT2, COQ10B, PPP1CA, CYB561, PARP2, ZNF718, PSMD3, IRF2, GTF3A, TMEM165, SOAT1, SCARB1, SLC25A21, PTS, SPPL2A, SLC7A1, ACTN4, SNX3, MGST2, TRMT6, MBTPS1, CX3CL1, LPIN1,
PRCP, PSMA7, SSTR1, CHSY1, KCNH8, VPS37A, GABARAPL1, PSMB3, VGF, GTPBP8, ACAP2, LRRC8C, ARPC4-TTLL3, COG4, NAE1, PLK2, DUS3L, STK17B, PRUNE2, FAM50B, MAP3K1, PTN, OSBPL3, TRIP10, ANXA7,
LGR5, ERH, ATF3, ITSN2, TUBGCP5, UBA3, LMNA, SDHB, TAGLN2, MFN1, MYO1B, PAQR8, COQ7, SLIRP, SLC12A2, GNPDA1, PSMB8, ATAD3A, AAGAB, HMGN5, HSD17B10, RNF13, XPO4, HYOU1, S100A4,
SLITRK6, EML6, CBL, HOXC11, HBS1L, PTGER2, PLP2, FGF20, EIF3J, PUM3, TMED9, DCPS, CBX6, SLC2A6, DHX38, SDC4, MRPL3, CBR1, ODAM, CUL5, CENPN, UBXN10, RER1, SSBP1, JAZF1,
CNOT7, ATRAID, COX4I1, ERP29, KIAA1671, ARHGEF40, DPY19L1, TJP2, STT3A, GFM1, AIFM2, EFHC2, SLC6A19, DNAJC13, MDC1, NUP50, SGCE, SMN1, SLC35F6, HSD17B11, TEF, TSLIG3A, VWA8, AQP10, B3GALT6,
RPAP1, BMP6, CDON, SOSTDC1, GLG1, SLC19A2, CHCHD2, SHC3, SCPEP1, AGFG1, CADM1, WARS1, BCL6B, IFNAR1, COQ9, ARID5B, RD3, SPICE1, FNDC3A, VPS33A, PUS3, KRT10, NCOA7, TIGAR, MAIP1,
PALS1, FIGNL1, S100A11, TCF7, COPS7A, AFF1, SF3B6, CYFIP1, DIAPH3, CENPO, PDIA3, CDKAL1, RMDN3, EIF5, DLAT, SMCO4, DOHH, SLC30A1, KDM2A, MCCC2, RNF34, USP32, ANXA5, SZRD1, VAMP3,
KLHL11, PON2, ABCB1, SUCLG2, DDX19A, APOBEC3B, BMX, ABCD2, SLK, MRE11, CHD1, CHORDC1, TXN2, ARF6, AP1G1, JAM3, CLIC1, MBOAT2, GPAM, ITGA9, RNF111, CORO2A, COLEC11, CHUK, ADAM17,
LRRFIP1, UBE4A, SAPCD2, ARHGEF12, BPNT2, RGS5, PPP2R5A, GATA5, CIB1, CCNC, METTL2B, KCNJ8, P2RX6, TARBP2, C2CD2L, MINAR1, DPM2, SPRED1, FAM222A, LARP4B, NACC2, GHITM, ZNF729, MIDEAS, SEC23IP,
ADRM1, RAD23B, TRIM56, PLAT, IQGAP1, ORAI1, ATP5MG, AP3B1, VSIG2, HTATIP2, IL20RA, HEXB, SLC7A5, HOXC9, ZNF239, MSX2, STAG2, PPP1R9A, PPP1R7, TRAPPC13, TM9SF1, DNAJC2, CPNE7, ZW10, NFKB1,
LAMTOR1, KAZALD1, XBP1, TAF1B, TSPYL5, NIPA1, QPCT, NOP10, OXCT1, EML4, PPIB, AURKAIP1, LAMC1, UBC, TIMM13, SH3BGRL, TRMU, DNAJC1, SKAP2, RYR1, SIK3, ISOC1, ATP6V0A2, DOLPP1, KLHDC4,
SLC27A6, TXNRD2, KNSTRN, MTAP, CYSLTR2, ARHGAP9, MICOS13, COPS5, NECTIN2, ZNF202, SURF4, WHAMM, KARS1, TMT1A, HABP2, C1QTNF6, MOGAT2, TRAM2, CHST14, MAP3K4, NUP37, KXD1, TIPIN, BANF1, NALF1,
PAFAH1B2, HTR2C, TOR3A, POMP, PRSS3, EDIL3, ARL6, KDM6A, BUD13, ZNF354C, CBFB, PITPNB, CFL2, ZFYVE16, MRPL20, ERBIN, CLN6, ADRB2, ADAMTS19, GSR, SIPA1L1, EIF2S1, SORL1, SNRNP25, MICU2,
RNPEP, PSMA3, APOC1, STK24, DHX29, ANAPC5, TRIM55, KCNT1, SBDS, SOAT2, PRAME, CERT1, YWHAQ, PPP2R3C, TMED1, TRIL, SRGAP1, NDN, CLN3, ITPA, ENDOD1, SF3B1, PRICKLE1, PUM2, ARHGAP26,
ALG3, RTL5, NDRG2, GRID1, ADAM12, SLC7A8, ZPR1, PRDX4, CTSV, SIRAL1, C1orf159, OTULIN, VPS26B, COLGALT2, HADHB, ZNF518B, MRPS2, BCL2L13, SLC12A4, PDLIM5, MOK, BGN, TMEM209, PCDHB16, SNX5,
RNF214, ARHGEF6, UBXN8, AQR, SERPINB6, NRCAM, RNPS1, TSC22D4, LYN, MYO19, ANKRD11, HRNR, HSPA1A, TIMM8B, EMC4, RNASE4, RAP2C, SNX19, SMC6, SRMS, BUD31, APRT, CACUL1, SLC10A7, ACTN1,
PCK2, DLG1, HTR4, CAPZA1, STXBP5, GRAMD1B, LCN9, ICAM2, EHD4, MPC1, ALG5, NUMB, FLNA, CD55, BCAR3, BAK1, DYRK4, HLA-A, MRPL11, B4GALT1, MAVS, CHPF2

Gene list: GSE216273,GSE216292 0 V 1 PALBOCICLIB HUMAN
Study: GSE216273, GSE216292
